Set: CPC019 MCF7 6H-BRD-K43226598-10.0
Species: Homo sapiens
Database: Enrichr library LINCS L1000 Chem Pert
Set type: genes differentially expressed after treatment with a drug or compound
Resource: https://clue.io/

Up-regulated or higher (70):
- ABI2 (abl interactor 2)
- CPNE3 (copine 3)
- CHMP4A (charged multivesicular body protein 4A)
- RELB (RELB proto-oncogene, NF-kB subunit)
- CALY (calcyon neuron specific vesicular protein)
- CDC14B (cell division cycle 14B)
- NR0B1 (nuclear receptor subfamily 0 group B member 1)
- NAXD (NAD(P)HX dehydratase)
- PLS1 (plastin 1)
- NOTCH1 (notch receptor 1)
- ATP6V0A1 (ATPase H+ transporting V0 subunit a1)
- COQ8A (coenzyme Q8A)
- IPO9 (importin 9)
- FUBP1 (far upstream element binding protein 1)
- ZNF821 (zinc finger protein 821)
- IL20RA (interleukin 20 receptor subunit alpha)
- NR0B2 (nuclear receptor subfamily 0 group B member 2)
- GYG2 (glycogenin 2)
- FRMPD4 (FERM and PDZ domain containing 4)
- ASRGL1 (asparaginase and isoaspartyl peptidase 1)
- GYS1 (glycogen synthase 1)
- CTTN (cortactin)
- DLEC1 (DLEC1 cilia and flagella associated protein)
- NR3C1 (nuclear receptor subfamily 3 group C member 1)
- ZNF83 (zinc finger protein 83)
- GTPBP8 (GTP binding protein 8)
- CARMIL1 (capping protein regulator and myosin 1 linker 1)
- CACYBP (calcyclin binding protein)
- ORC1 (origin recognition complex subunit 1)
- IGF1R (insulin like growth factor 1 receptor)
- DHX9 (DExH-box helicase 9)
- CYLD (CYLD lysine 63 deubiquitinase)
- DYNC1LI2 (dynein cytoplasmic 1 light intermediate chain 2)
- ADH5 (alcohol dehydrogenase 5 (class III), chi polypeptide)
- CYSLTR2 (cysteinyl leukotriene receptor 2)
- INTS9 (integrator complex subunit 9)
- AP1S1 (adaptor related protein complex 1 subunit sigma 1)
- RPA3 (replication protein A3)
- ALOX5AP (arachidonate 5-lipoxygenase activating protein)
- ITGA4 (integrin subunit alpha 4)
- MVB12B (multivesicular body subunit 12B)
- ATP11B (ATPase phospholipid transporting 11B (putative))
- CALCRL (calcitonin receptor like receptor)
- SLC27A3 (solute carrier family 27 member 3)
- CMAS (cytidine monophosphate N-acetylneuraminic acid synthetase)
- ADCK2 (aarF domain containing kinase 2)
- JAG2 (jagged canonical Notch ligand 2)
- ARID4B (AT-rich interaction domain 4B)
- ATP2A3 (ATPase sarcoplasmic/endoplasmic reticulum Ca2+ transporting 3)
- MPP3 (MAGUK p55 scaffold protein 3)
- MISP (mitotic spindle positioning)
- AP1S2 (adaptor related protein complex 1 subunit sigma 2)
- IGHM (immunoglobulin heavy constant mu)
- CCDC144A (coiled-coil domain containing 144A)
- CEP85 (centrosomal protein 85)
- PTK2B (protein tyrosine kinase 2 beta)
- IL17RB (interleukin 17 receptor B)
- ANGPT2 (angiopoietin 2)
- TWF2 (twinfilin actin binding protein 2)
- CDC20 (cell division cycle 20)
- ADAR (adenosine deaminase RNA specific)
- IPO7 (importin 7)
- REX1BD (required for excision 1-B domain containing)
- MAGEB2 (MAGE family member B2)
- GAPDH (glyceraldehyde-3-phosphate dehydrogenase)
- GCAT (glycine C-acetyltransferase)
- PRKCI (protein kinase C iota)
- OSBPL7 (oxysterol binding protein like 7)
- NCK1 (NCK adaptor protein 1)
- GCLC (glutamate-cysteine ligase catalytic subunit)

Down-regulated or lower (31):
- CDT1 (chromatin licensing and DNA replication factor 1)
- EYA2 (EYA transcriptional coactivator and phosphatase 2)
- ATP2B2 (ATPase plasma membrane Ca2+ transporting 2)
- NOX4 (NADPH oxidase 4)
- PSMG1 (proteasome assembly chaperone 1)
- CCNC (cyclin C)
- CASC3 (CASC3 exon junction complex subunit)
- DNTTIP2 (deoxynucleotidyltransferase terminal interacting protein 2)
- ASGR2 (asialoglycoprotein receptor 2)
- EIF4B (eukaryotic translation initiation factor 4B)
- ATRN (attractin)
- PRCP (prolylcarboxypeptidase)
- AMPD1 (adenosine monophosphate deaminase 1)
- HDHD5 (haloacid dehalogenase like hydrolase domain containing 5)
- BEX4 (brain expressed X-linked 4)
- EPAS1 (endothelial PAS domain protein 1)
- BHMT2 (betaine--homocysteine S-methyltransferase 2)
- CHD5 (chromodomain helicase DNA binding protein 5)
- PPID (peptidylprolyl isomerase D)
- ADAMTS8 (ADAM metallopeptidase with thrombospondin type 1 motif 8)
- AMPD2 (adenosine monophosphate deaminase 2)
- JPT2 (Jupiter microtubule associated homolog 2)
- BMP2K (BMP2 inducible kinase)
- AAK1 (AP2 associated kinase 1)
- DYNLL1 (dynein light chain LC8-type 1)
- ASIC2 (acid sensing ion channel subunit 2)
- CAMK2G (calcium/calmodulin dependent protein kinase II gamma)
- HBB (hemoglobin subunit beta)
- C11orf71 (chromosome 11 open reading frame 71)
- CPNE6 (copine 6)
- HEMK1 (HemK methyltransferase 1, mitochondrial release factors N(5)-glutamine)
